# TAK-901_SW 1088

Organism: Homo sapiens
Source: Harmonizome dataset Tahoe Therapeutics Tahoe 100M Perturbation Atlas
Set type: drug perturbation
Association: gene-drug perturbation associations by differential expression of gene following drug perturbation
Measurement: gene expression by RNA-seq

TAK-901 perturbation in SW 1088 cell line (Tahoe Therapeutics)

Increased expression (100):
GAPDH, FTH1, IGFBP3, B2M, MYH9, ZC3HAV1, VEGFA, KYNU, HSP90B1, MT2A, HSP90AA1, HNRNPC, ZSWIM6, ANXA2, FTL, NDRG1, HSP90AB1, ARRDC3, GOLGB1, SMAD3, STC1, LOXL2, ERRFI1, FNDC3B, CALR,
PKM, RPS6, EXT1, HNRNPH1, DSCAM, SETD5, SEC31A, INTS6, MACF1, LOC102724023, SRRM2, CANX, TPT1, SON, NFAT5, PLOD2, ADM, RAB1A, SOD2, RPS3, RUNX1, ANKRD17, GPBP1, ABL2, NPM1,
AKAP9, SHB, TNIP1, IMMP2L, AHNAK, ENO1, ASPH, ZNF292, USP34, RICTOR, ANKRD11, SPTBN1, PTK2, DDIT4, MTDH, PDIA6, DNAJC5, MAP4K4, EEF2, PDIA3, LAMB1, MATR3, KMT2E, PRRC2C, RPL5,
YIPF5, ARIH1, MKLN1, NR3C1, AGAP1, GOLGA4, SIPA1L1, SFPQ, FNDC3A, ZNF638, CD55, SND1, FUS, PDE4D, YWHAZ, HNRNPA1, SLC38A2, BRIP1, ERC2, WAC, CUL3, FAM13A, NEDD4L, LRRFIP1, VMP1

Decreased expression (100):
CXCL8, COL1A2, HSPA5, TIMP3, LOX, COL6A1, SERPINE2, F3, TMEM158, MT1X, FN1, COL1A1, TMSB10, SERPINE1, POTEF, PRSS23, PHLDA1, CDH13, PGK1, MARCKS, COL6A2, S100A6, SEMA5A, HLA-B, SOX5,
IL6, TNNC1, CAV1, ATP13A3, ROS1, MMP12, DIAPH3, CYP1B1, GNAS, TPM1, EGR1, TPM4, CALU, SEPTIN7, APBB2, TUBB, BSG, LIMS1, HLA-C, CYB5R3, SPARC, TFPI2, ROBO1, MMP14, NUCKS1,
P4HA2, RTN4, CD82, GLIPR1, FBN1, SMIM44, TIMP1, ARPC2, MAP4, ANLN, NIPSNAP2, COL7A1, CKAP4, AAK1, CAPNS1, TUBA1B, STC2, INSIG1, IL1B, ACTG1, CALM1, TMEM165, PURA, TACC1, FAM162A,
TAX1BP1, NRG1, SOCS5, S100A10, ZNF827, ABCA1, GNAI2, CA9, COL3A1, BTG3, TOP2A, TMEM41B, VCL, AGRN, WASF2, DAB2, SLPI, PCOLCE, SH3BGRL3, TAGLN2, DPYSL3, HLCS, CENPK, RHOB, TRIO
